CPC016 MCF7 6H-ntncb hydrochloride-10.0
Homo sapiens, Enrichr library LINCS L1000 Chem Pert

Set type: genes differentially expressed after treatment with a drug or compound
Resource: https://clue.io/

Up-regulated or higher (60):
APC2, CHMP4A, ILF3, EP400, DLGAP1, DECR2, BATF, CDHR1, EPPK1, CDC20, COMMD8, CAPN10, FAIM, ADH5, CLPX, PTPRF, BCL10, DNAJC9, PTK2B, CRK, ARHGAP28, BHLHE40, CA12, SORBS3, NPRL3,
ADAM28, CBFA2T2, MAGEB2, AMZ2, GPATCH1, COL4A3, AIPL1, NOTCH1, MSH6, HSPH1, ERLIN1, ITIH4, AQP7, CYP2A7, CDK2, GPR12, CLCN7, BCKDK, ABCC5, ALPG, CLTA, DSG2, CIZ1, DBP, NAXD,
TMEM230, SPP1, CACYBP, CR2, AP1M2, DLGAP4, CRISP1, NTRK2, CHRDL1, CDC42EP4

Down-regulated or lower (44):
ANO10, APEH, ASB4, ASIC2, BLOC1S1, CACNB2, CALM1, CALU, CD58, CEP85, CMPK1, CPNE3, DPP6, EDA2R, EI24, ERBB3, HESX1, HOXA10, HS3ST1, KRT10, NPEPL1, NRSN2, NRTN, P4HA2, PKLR,
PLXNA1, PTMA, PTPRK, PYGL, REEP4, RGS5, RPA1, RPL18, RREB1, SESN1, SIKE1, SLC29A1, SMC3, SOX11, SPATA6, SPEN, SSTR3, WNT7A, WSB2
